Organism: Homo sapiens
Source: Harmonizome dataset LINCS L1000 CMAP Signatures of Differentially Expressed Genes for Small Molecules
Set type: small molecule perturbation
Association: gene-small molecule associations by differential expression of gene following small molecule perturbation
Measurement: gene expression by L1000 assay

Increased expression (23):
APBB2, BEX4, CPE, DIPK1A, DSC2, FRZB, GUSBP3, H2BC8, IL32, NVL, NXN, OPN3, PAPSS2, PELI1, PLA2G4C, RAB11FIP1, RGCC, S100A8, S100A9, SYT1, TPD52, VTCN1, XIST

Decreased expression (36):
MT1X LAMC1 GPX1 TGFBR2 IL6ST ETV1 STC1 TFF1 CTSB CXCL8 MT1HL1 TFPI CYBA ADD3 CDH2 DHRS2 PLAT BCL6 MXRA5 ZDHHC6 DIRAS3 MT1E MT2A SORD RPS11
IFI16 UGT2B28 FCGBP MAP4K4 MT1G SRPX MT1H CDCA4 HERPUD1 AKAP12 MATN2

Gene list: BRD-K75532464_FTI-276 Trifluoroacetate_PC3_6.0_h_10.0_um
